Set: RAB21
Species: Homo sapiens
Database: Harmonizome dataset CM4AI KOLF21J CRISPRi Gene Perturbation Atlas
Description: RAB21, member RAS oncogene family. This gene belongs to the Rab family of monomeric GTPases, which are involved in the control of cellular membrane traffic. The encoded protein plays a role in the targeted trafficking of integrins via its association with integrin alpha tails. As a consequence, the encoded protein is involved in the regulation of cell adhesion and migration. [provided by RefSeq, Aug 2013] (NCBI Entrez Gene Database, 23011)
Set type: gene perturbation
Association: gene-gene perturbation associations by differential expression of gene A following perturbation of gene B
Measurement: gene expression by RNA-seq

Increased expression (295):
PDILT, ZBTB49, OR10A3, SH2D6, PERM1, OR2AG1, SYCP3, PLCH2, SULT1A3, LRG1, TUBB8, RSPO3, ADH1A, IL5RA, GLYAT, DCAF4L1, OR5P3, HMGCLL1, ELF4, PDE6C, HTR6, EQTN, UCN, SLC5A2, USP26,
ROBO4, IGFL3, AKR1C2, GABRA4, SFXN3, GYPB, HES2, STAP1, PANO1, LEP, FGF6, FGF9, TPH1, NR2F2, NRSN1, OR5A1, FXYD2, AMIGO3, MYL5, DENND6B, BMP2, GPR22, TRIM77, UNC45B, RFPL2,
HCST, TMEM217, F2, TMEM121, MUC22, IL2RB, DOK7, TRPC5OS, ZC2HC1B, P2RY2, SPATA31H1, TNFRSF11A, BCAN, FMO2, APOBEC3H, PAPOLB, ASB9, RASD1, GPR37L1, LAMTOR5, TUBA4B, LTF, GPR83, GBP3, ALDOB,
HTD2, FAM240C, EXOC1L, CSP2, H2BK1, LOC124902436, H3-7, ACP7, H2AC7, UBE2L5, SEPTIN12, CABCOCO1, HJV, LRRC71, SAMD11, IL1R2, UGT2A3, CCR6, PTGDR2, TMIE, REG4, CDX2, LIPC, IZUMO1, PVRIG,
RAET1E, ZNF98, SYCP1, LIX1, OR2AT4, CYP3A4, PPP1R16A, MTMR11, CNTFR, S100G, SPDYC, RASAL3, PRR18, C1QTNF9, C1QTNF8, SLC45A2, TPTE, SCRT1, P2RY6, CD36, CEACAM16, C11orf96, DEFB107B, GCOM1, IGFALS,
INHA, CALHM2, SLC52A1, FAM177B, CPA5, MAMLD1, FAM209B, BTNL2, RSPH10B2, KCNC2, MYF5, GLYATL3, KCNK7, TSNAXIP1, ZNF703, NLRC3, LCT, CST7, ADGRA2, ALDH3B2, MAB21L3, TTC9B, SIGLEC15, TSPYL6, PRPH2,
IP6K3, PENK, CLEC1A, EFCC1, GPR149, DKK1, LRRN4, GDPD3, PDCD1LG2, HTR1B, DRD1, ALOXE3, ISL1, IL1B, P2RX2, SIAH3, SLC31A2, CHIT1, SPEF1, ANKRD53, NIM1K, MAGEB17, TMIGD3, CACNA2D4, TRPM8,
TBC1D28, RHAG, TAS2R19, GLT6D1, XCR1, CARD6, ANXA9, CYP4Z1, F13A1, CROCC2, GH2, TSKS, KCNH3, DBH, TSPAN32, DLX3, CYP3A43, DMBT1, ATP6V0D2, FRMPD3, APOA5, DKK2, CLCNKA, OR10G4, CSPG4,
H4C9, ACTA2, RABAC1, PANK4, ZNF688, MRPS18C, SACS, ZNF669, KPTN, GOLIM4, TAPBPL, TSLIG3C, CHST1, RTP1, KIF1C-AS1, CCNL2, RTN4, ALK, TMEM167A, VAT1L, INSIG2, IGSF3, SRSF5, NUTF2, CUTA,
ECH1, COMMD4, BTNL9, ABCA12, RALA, PCDHGA2, POU5F1, HLTF, CAPN12, PFKFB1, ASCL5, SNW1, KIAA0586, EBF4, PLA2G6, ATP10B, ADAM7, ATP6AP2, RPLP0, CENPF, KRABD3, UBFD1, NDRG3, DNER, GLMP,
PDAP1, SMTN, SPPL2B, SELENOS, POU5F1B, PET117, NEMF, CCDC43, SNAPC4, IDI1, WWTR1, CEP97, AHRR, PPARGC1A, PABPC5, NLRX1, TRIM54, CARD10, UTP11, UNC119, EPPK1, GANAB, PPARG, EP300, SPRYD7,
PTTG1IP, LSM10, ATG4C, RYBP, GABRA3, GTF2A2, POGLUT3, TSEN15, RPS25, DDX60, LRPAP1, GRTP1, NPW, LURAP1, FBXL5, FUNDC2, STRAP, GJC3, PIP5K1B, HSPA5

Decreased expression (148):
SPMIP2, OTOGL, EYA4, FAM194C, TLL1, JOSD2, OR52A5, GABRD, MFSD6L, ETV2, FAM153A, GNA15, DPF3, LTBP2, CD1D, CX3CL1, ELMO3, ACTG2, CC2D2B, KIF19, PADI2, SAP25, FAM90A1, THEM5, ADH6,
OSBPL8, UNC13C, AXDND1, XIRP2, SBSN, TACR2, LSMEM1, RIN1, SMIM38, LGSN, MYH7B, SLC2A5, AHNAK2, GRIN3A, APOBEC3G, AMIGO1, SLC17A6, PCDH20, KLHL6, S1PR1, IAPP, TRADD, TEKTIP1, LECT2, KY,
BCAS3, CXCL17, TTLL11, RNF207, RENBP, H2BC8, PTGFRN, RSPH14, UVRAG, CENPW, MIF4GD, PDCD11, TMEM102, CNRIP1, LRP11, GABARAPL2, TBC1D9, EPC1, MAGEE1, CDC42SE1, PKN1, WDR49, R3HDM4, COASY, NFASC,
PTGES3L, KISS1R, BATF3, KIRREL2, TRIM68, CPNE2, ZNF551, LRRC17, EVI5L, DUSP11, TMEM121B, CABLES1, RNF125, TIFA, ST3GAL2, RIOX1, IGF2BP3, SCN4B, GHRL, PPA2, DPY19L4, N4BP2L2, NXN, CEACAM1, ARSD,
HSD17B14, FNDC4, CSNK1G2, HECTD2, MTOR, CHCHD4, HCN3, PAQR9, KCNT2, CRLS1, NEXN, VDAC3, KCNA3, LEAP2, H4C1, MYO18B, FAM50B, DOC2B, KCNMB4, CRYL1, PACC1, TSPAN6, ITPR3, HUWE1, PLIN3,
CDKL5, NFXL1, C2CD5, KIAA1328, GOLPH3L, MON2, ADGRL4, ZNF583, AOPEP, CUL9, TPBG, ETS2, RFX1, SEMA3C, DDX3X, PRKACB, ARL15, SAMD4B, CDC40, POLR2L, AOX1, POLDIP2, LRCH4
